Organism: Homo sapiens
Source: CM4AI KOLF21J CRISPRi Gene Perturbation Atlas, Harmonizome

Up-regulated genes (226):
A1CF, AARS2, ABCB11, ABHD15, ACE2, ACTL6B, ACVRL1, ADAMTS20, ADAMTSL5, ADGRE3, AIFM3, ALG10B, ALG2, AMER2, AMPD1, ANKFN1, ANKRD62, APOBEC4, APOC4, ART1, ATP13A5, ATP5MGL, BRINP3, C10orf67, C14orf93,
C1orf94, C20orf144, C2orf80, CALHM1, CAP2, CAPN14, CAPSL, CASQ1, CATSPERH, CAV1, CCDC13, CCDC83, CCDC87, CCR8, CD5, CDK3, CDK5R2, CELF3, CEND1, CEP85, CFAP65, CHCT1, CHL1, CHRD, CLEC12B,
CNGB1, COBLL1, COL6A5, CPHXL2, CSNK2A2IP, CTSF, DCAF12L2, DCAF4L1, DERPC, DLK1, DMXL2, DRD4, DTL, EDN3, EGFLAM, EIF4A1, EMX2, ENDOV, EPO, ERMN, ETV2, EXOSC8, FAM181A, FBXL7, FOXN4,
FZD5, GAGE10, GALR3, GBP4, GDNF, GJD2, GNGT2, GOLGA6C, GOLGA8T, GPC6, GRAPL, GRP, GSTA1, GSTM1, GYPB, GZMA, H2BW2, HAS1, HCRT, HEPH, HES3, HLF, HMGXB4, HOMER3, HSD17B2,
HSPB9, IGFL2, IL2RB, ILDR1, ILDR2, IRX4, ITGB2, ITIH2, KCNK3, KCP, KIAA1586, KPNA7, LANCL3, LAPTM5, LPA, LRRC24, LVRN, MAGEA9B, MAGIX, MAMLD1, MAP1LC3C, MEOX1, MESP1, MGAM, MGAT5,
MS4A5, MSANTD1, MSS51, MUSK, MYMK, MYPN, NAPSA, NCF1, NDRG1, NECTIN4, NEMP1, NOPCHAP1, NOTCH2NLB, NOX3, ODF1, OLIG2, OR2AJ1, OR52E5, PCP2, PDK4, PIGQ, PIGX, PIK3R6, PLA2G12B, PLA2G4E,
PLCXD3, PLVAP, PNLIPRP3, POPDC2, PPP2R3A, PRAP1, PRG4, PROCA1, PRR5, PRRX1, PTPN20, PTPRH, PXDC1, RECQL5, RERGL, RFNG, RGPD4, RGR, RGS4, RHAG, RHBG, RIIAD1, RNF133, RNF224, RTL9,
RTN4RL1, SAA1, SAMD11, SAMD7, SCG2, SDF4, SEPTIN12, SERPINB8, SERTM2, SGPP2, SHOX2, SIRPB2, SLC15A3, SLC22A25, SLC35F1, SLFN12, SNTB1, SOX1, SPDYE2B, SPINT3, SRPK3, STRAP, SYBU, TAPT1, TAS2R43,
TBX20, TEX13C, TEX19, TLE7, TMEM156, TMEM272, TMOD4, TNFAIP6, TNFSF9, TREM2, TREX2, TRIM73, TRPM5, TUBB8, UCP3, UPK1A, WDR1, WFDC13, WNT16, WT1, XKR3, XPNPEP3, ZACN, ZC3H12D, ZNF436,
ZNF705G

Silenced gene: NSUN5P2
